Set: BCAP29
Organism: Homo sapiens
Source: Harmonizome dataset CM4AI KOLF21J CRISPRi Gene Perturbation Atlas
Set type: gene perturbation
Association: gene-gene perturbation associations by differential expression of gene A following perturbation of gene B
Measurement: gene expression by RNA-seq
B-cell receptor-associated protein 29.  (NCBI Entrez Gene Database, 55973)

Increased expression (271):
CFP, NCCRP1, ICAM5, LRRD1, C1QTNF9B, SLC6A1, NDNF, NPAP1, DBH, MFSD6L, FAM78A, NEURL3, ZC3H12D, TEX38, FPGT, GPR20, SLCO1C1, WFDC6, DYNAP, PLK2, KLF1, NPIPA8, OVGP1, EZHIP, DPRX,
CSNK2A3, IL6, TREML1, CPLX1, LRRC61, SPINK14, MYO16, OVOL3, B3GNT7, FAM216B, CRYAA, SLC9A3, NMUR1, FAM131C, PABPC1L2A, GPRC5D, FRK, NPIPB8, SDSL, TGM7, TGM6, METTL24, S100B, ASCL5, LOXL4,
SLC22A6, PRRT4, NPFF, ANXA2R, KRTAP13-4, PITX3, OR6B1, OTX1, TMEM87A, TDO2, DNAI2, KLHL31, CD7, CFAP74, CHADL, ZBTB9, UCN, ACHE, COLEC10, CTRC, IZUMO3, GJA5, PCDHA7, LBHD1, ERLN,
OR2A5, FPR3, PRB1, HBA2, SLC22A16, P2RY2, SLC35D3, MYT1L, SCN2B, SERPINA11, KCNJ2, OLIG1, UCN3, SSTR5, MYOM3, GFI1, UBE2U, RAPSN, PTGER1, NPIPB9, KCNJ4, CSTL1, SLC46A2, DMP1, CLDN9,
SLC16A11, CABP4, MUC1, DCAF4L1, PCDHB4, NXPE1, CCDC62, CACNA1S, FIBIN, SERPINI2, SUCLG2, HLA-DOB, H1-6, CCN3, ARL13B, ANKRD55, RUSC1, SMIM17, VEGFD, HK3, SAMD7, EMP1, DRD4, LMOD3, IL40,
ISL2, KISS1, GRIN3B, ROPN1L, CWH43, PCDHGA9, AGAP2, NTN5, ODAPH, CLEC20A, CCNA1, MEPE, GBX1, SMIM43, CCDC78, CCDC71, STRC, OR52N2, MEIS2, ESPNL, CHCHD2, VAV1, PLAAT2, VXN, DIPK1C,
PRAC1, ORM2, GFY, IGIP, CATSPERZ, HLA-DQB1, MAB21L3, ASIC4, ACKR2, ZBTB20, PRR15L, DBX2, PLA2G4E, GATA3, ACE, DYNLRB2, DCAF12L1, NPIPB15, ERP27, PLGLB2, SLC34A2, SLC34A1, CLCNKA, RTN4RL1, ZBED6,
RHAG, HHIPL2, CBFA2T3, MMP3, MT1M, TP53AIP1, RPA4, AQP6, MLN, CYP2A7, KLF2, SPRR2F, KAZALD1, CXCL13, F2RL2, NIPAL4, CCER2, AQP3, SYNE3, NACA2, MYF6, CDC5L, CD70, HAMP, TTLL10,
NLRC5, GABRB1, GP5, JUN, PRICKLE1, CRABP1, NT5C2, GORASP1, LANCL2, RIF1, CDK14, HSD17B2, JUND, ZP3, SHLD1, SPMIP8, ERICH6, CDC42EP5, GET4, CHRNA4, ADAMTS3, ZNF7, RNF181, ABCC11, CCDC167,
EIF2B2, CASD1, CCDC120, FBXW8, ANTXR1, CKAP2L, CSTPP1, SPTY2D1, CNTNAP1, C1orf226, NELFCD, HSPA12A, RIMS3, PLBD2, SHANK3, NR1H3, MAST3, TGDS, CCT2, GABBR1, PDRG1, CDC25B, RPE, UBE2J2, KRT10,
RPS17, ISCA2, GLRA1, BCDIN3D, STXBP6, C16orf46, PLD1, GRIK2, KYAT1, CPSF4, FANCC, HRK, TANGO2, LRRFIP2, NKAIN3, ANO7, HDX, FAM76A, TAS2R4, KLF16, TMEM74

Decreased expression (145):
TIGD1, ADAMTSL4, ENKUR, ARRDC3, WDR31, ADCY10, ARMC9, CD36, GALM, SETD6, NLRP12, RSRP1, FOXB1, SGMS1, C22orf15, GABRD, DIABLO, SLC12A5, CYP2B6, EYA4, ABCA12, NPAS1, LANCL3, TMEM81, CLCF1,
RUNX1, SH3GL2, FAM3B, HINT1, GFRA1, MYBPC2, GSTM2, CCDC38, MRPL4, GPR155, MID2, ALPK2, DOLK, GADL1, GUCY2D, ZNF699, NHLRC4, UPP2, SLC10A6, LURAP1L, ATP6V0A4, HCLS1, PRAG1, MUC16, STAT5A,
OR4D1, DDC, CEL, BMPER, ILDR1, VSTM1, ZNF750, CD200R1, C9orf43, SLC25A32, SLC17A7, LAMB3, DDIT3, IGFBP5, GPR18, ACP7, ANKRD42-DT, CRACDL, SPACA9, KLRG1, AMY2B, GALK2, FSAF1, TOE1, ZNF664,
ITGA5, LEMD3, ADCK1, CTH, VSTM4, LRRC9, LPXN, TMEM54, MOAP1, ZNF391, TXNDC15, ZNF138, UNC13B, FHL2, EFR3B, RND2, IRAK2, CIMAP3, PHF19, DGLUCY, NDUFAF7, ZNF429, PEX2, KLHDC9, ARHGAP18,
CCDC59, ZMYND11, SOX2, CD74, RPN1, PTPN13, TRIL, STS, SRD5A1, AGTPBP1, DDX42, FGD3, ASXL3, DEGS1, RANGRF, MCF2L2, BCL2L1, NAA16, USP6, PXMP4, BCAP29, MOV10, ANKRD44, CDIP1, MAPK10,
NR5A2, TNNT1, TICRR, CBX3, TTC1, MTCL3, DIAPH2, PSMD12, TTC7A, CHLSN, ZFP90, MRI1, GOT1, CDC42EP4, DLG3, CRELD2, GPR137B, ERVMER34-1, ENPP1, WDR91
